# Dipropyl-5Ct

Organism: Homo sapiens
Source: Enrichr library LINCS L1000 Chem Pert Consensus Sigs
Set type: genes differentially expressed after treatment with a drug or compound
Resource: https://maayanlab.cloud/sigcom-lincs/#/Download

Up-regulated or higher (245):
ABCC3, ABHD2, ACAD8, ACAT2, ACTB, ADI1, ADM, ADO, AHR, AKR1B10, AKR1C1, AKR1C2, AKR1C3, ALDH1A1, AMOTL2, ANKRD49, ANOS1, ANXA10, ANXA4, APLP2, ARHGAP12, ATF5, ATXN1, AZGP1, BEX1,
BTBD3, C1R, C2CD2, CADM1, CAMKK2, CAPN2, CARHSP1, CASP10, CASP8, CAST, CAV2, CCDC86, CD1B, CD1E, CD302, CD44, CDC20, CDC25B, CDCA4, CDK6, CEP57, CHEK1, CHI3L1, CHN2, CLDN10,
CLK4, COL9A2, CPA4, CPVL, CREB1, CREBZF, CSNK2A1, CST3, CTSC, CXCL8, CYP27A1, DDX3Y, DKK1, DLC1, DMTF1, DNAJA3, DNMBP, DST, DSTN, DUOX2, DYNLT3, ECM1, EIF1AY, ELP1, ENO2,
ENTR1, ESR1, EXT1, FABP7, FAM171A1, FEZ1, FHL1, FKBP1B, FLRT3, FOXF1, FRZB, G6PD, GAD1, GALC, GALNT6, GATM, GEM, GKN1, GLS, GNAI1, GNAS, GRIA2, GSTM3, GSTT1, GTPBP8,
GULP1, HAT1, HDDC2, HLA-DQA1, ID1, ID3, IGFBP5, IKBKE, IKZF1, IL11RA, IL1R1, IMP3, IRS1, ITPRID2, KCTD14, KDM3A, KDM5D, KRCC1, KYNU, LANCL1, LPAR6, LRPPRC, LYPD1, LYPLA1, LYZ,
MAMLD1, MAP4K3, MAPK13, MARCKSL1, MARCO, MDFIC, MET, MICU2, MKKS, MLLT11, MMP7, MOXD1, MRPL33, MRPS2, MSANTD2, MTCL1, MTMR11, MTMR2, MUC5AC, MXRA5, MYBL1, MYRF, NCAM1, NCAPH, NDUFAF3,
NFATC3, NME4, NPTX1, NPTX2, NR1D2, NRCAM, NRP1, NXN, ODAM, OLFM4, PAFAH1B1, PAN2, PANK2, PARP2, PDGFC, PLLP, POLR2I, PPIF, PPP1R3C, PRDX2, PRKD3, PRP4K, PRUNE1, PSCA, PTS,
PUS7, PXMP2, RAC1, RASGRP1, RBM7, RBPJ, RDX, RELN, REV1, RFC3, RHOBTB3, RHOD, RPS4Y1, S100A10, SALL1, SAMD4A, SC5D, SCML1, SH3GL3, SHB, SLC16A7, SLC17A9, SLC35G2, SLCO1B3, SMAD3,
SMS, SNX13, SNX5, SRPRA, SST, SSX1, STC1, STK38L, SULT1C2, SYNJ2, TBC1D9, TBX3, TCTA, TFF1, TFF2, TGFBI, TGM2, THYN1, TIA1, TLE1, TLE4, TM4SF1, TMEM243, TNFRSF11B, TNFRSF21,
TOP2A, TPD52L1, TRAPPC4, TRIB2, TRIM2, TRMT11, TRPA1, TSPAN7, TXNDC9, UGT2B28, UGT8, UNC50, USPL1, VDAC1, VPS72, WEE1, WNT5A, ZBTB11, ZFP36L2, ZNF318

Down-regulated or lower (243):
ACOX1, ADAM10, ADD3, ADIRF, AEBP1, ALPL, ANKRD10, AOC1, APOBEC3B, APOBEC3G, APOE, APOLD1, AREG, ASNS, ATP1A1, ATP2C2, ATP5PD, ATP6V1C1, BAHCC1, BASP1, BCL11B, BCR, BHLHE41, BTG1, BTG2,
C3AR1, C5AR1, CALML4, CANT1, CAPN1, CASP7, CBLB, CCN2, CD177, CD69, CD81, CDH1, CDKN1A, CEACAM1, CEBPG, CHP1, CIT, CLCC1, CLDN3, CLDN7, CLEC2B, CLEC2D, CLU, CNIH4, COL10A1,
COL5A2, COMP, COX6C, CPT1A, CRELD2, CST1, CST7, CSTA, CTNNB1, CTSK, CYFIP2, CYP4B1, CYTIP, DDIT4, DEGS1, DNAJA1, DPEP1, DSP, EAF2, EDEM1, EDNRA, EHF, EIF4A3, EIF4EBP1, EIF5A,
EOGT, EPPK1, EPYC, EREG, ESRP1, EYA2, FADS2, FAR2, FASN, FBN2, FKBP11, FNBP1, FOSB, FRAT2, FTH1, GAB2, GALNT1, GAS1, GCH1, GHITM, GLA, GLDC, GLUL, GMFG, GNAQ,
GOLT1B, GPR183, HERC6, HMGCS1, HMOX1, HOXC10, HPSE, IFIT3, IFT27, IGLL1, INHBA, INSR, IRF7, IRS2, ISG15, ISG20, ISLR, ITM2A, KCNE4, KDM6A, KLF5, KLRK1, KPNA2, KRT14, LAMP5,
LEFTY1, LGALS3BP, LRCH4, LRRC15, MALL, MAP9, MCF2L, MCTP1, MGAM, MLF1, MLXIP, MMP11, MMP19, MRPS16, MUC2, MYB, NARF, NDRG1, NDUFV1, NEFH, NME5, NOP53, NOTCH1, NPLOC4, NPTXR,
NUPR1, NUSAP1, NVL, OAS1, OGA, OLFML2B, P4HB, PABPC3, PCK1, PCK2, PCLAF, PCOLCE2, PCSK1N, PCTP, PDCD6, PDGFRL, PEG3, PHGDH, PIP, PITPNM1, PLGRKT, PPBP, PPOX, PPP1R16B, PRAME,
PRKACA, PRKAR2B, PRTN3, PTPRCAP, PUF60, RBM34, RBM38, RBM47, RCN1, REEP5, RGS1, RHBDF2, RNASE6, RPS26, RPS5, RSAD2, SAMSN1, SARAF, SCD, SELENOW, SERPINB2, SERPINB3, SERPINI1, SFRP4, SHC1,
SLC12A7, SLC15A2, SLC1A3, SLC2A3, SLC38A10, SLC3A2, SLC7A11, SLC7A8, SMC1A, SMCO4, SORBS1, SPINT2, SQSTM1, SRD5A1, SSR3, SSR4, ST8SIA4, STAR, STK26, SYBU, SYT1, TAOK3, TBC1D16, TBC1D4, TBCA,
TCL1A, TCTN1, TFPI2, THBS1, THBS4, TLR7, TMC6, TNNT1, TNS1, TOB1, TRPS1, TUBA1A, TXN, USP18, VPREB1, WSB2, YPEL5, ZBTB16
